Gene list: AB-61-FY15_0.01uM
Species: Homo sapiens
Database: Harmonizome dataset NIBR DRUG-seq U2OS MoA Box Gene Expression Profiles
Description: Dose=0.01uM (Novartis)
Set type: drug perturbation
Association: gene-drug perturbation associations by differential expression of gene following drug perturbation
Measurement: gene expression by RNA-seq

Increased expression (7):
MYL6, RPL28, TIMM8B, TNNT1, GNG5, MYH6, LGALS3BP

Decreased expression (1):
SLC48A1
